# HNMPA-(AM)3-583

Organism: Homo sapiens
Source: Harmonizome dataset CMAP Signatures of Differentially Expressed Genes for Small Molecules
Set type: small molecule perturbation
Association: gene-small molecule associations by differential expression of gene following small molecule perturbation
Measurement: gene expression by microarray

Increased expression (95):
AK1, ARSF, BATF3, BCKDHA, BMP5, CA14, CD83, CD8A, CHAC1, CNPPD1, COIL, COL1A2, CORO1B, CRYAA, CTNNA3, CYLC1, CYP2C9, DHRS2, DIO2, DLX2, DTX2P1-UPK3BP1-PMS2P11, ECE2, EGR1, EIF1, ELAPOR1,
FAM222B, FBXO42, FCGR1BP, FH, FOSL2, GAPDHS, GIMAP5, GLP1R, GLS, GLS2, GNAQ, GRIP2, GSK3A, HAB1, HDHD3, HLA-E, HSD17B8, HTR4, INPP4B, IQCK, ITIH2, JUND, KCNC3, KIF25, KIR2DL5A,
KRT5, LLGL1, LRRK1, MAP7, MAPK3, MICALL1, MPPE1, MUC1, MZF1, NCKIPSD, NCR3, NCS1, NDRG2, NFKBIL1, OR10C1, OTUB2, PC, PCGF1, PDGFB, PEX1, PIGO, PIPOX, PLEKHO2, PRKAR1B, RDH5,
REST, RPS6KA6, SERPINA3, SIRPA, SLC25A14, SLC29A3, SLC6A2, SOX21, SQSTM1, STC2, SURF2, TBX5, TOB2, TRAPPC14, TRIM62, TSG101, ULBP2, USP2, ZGPAT, ZNF528

Decreased expression (97):
AAAS, AHSP, ALOX5AP, ATG2B, BRME1, BSCL2, C3orf18, C6orf47, CA6, CBY1, CCN2, CD79A, CDH3, CLDN17, CLDND1, CLIP4, CNKSR1, CNPY3, CRYAB, CSRNP3, CXCL6, DECR2, DNASE1L3, EFNB1, EN2,
FGF16, FJX1, FKBP10, FRAS1, FRMD1, FUBP3, GLT8D2, GNA14, GPN3, GPR21, GPR3, GSTCD, GYPC, HAAO, HMX1, HP1BP3, HYMAI, IFIT1, IL19, IL36RN, JMJD4, KIFC1, KLHL26, LIAS, LYPD3,
MAB21L4, MCM10, MRNIP, MXRA8, NPDC1, NVL, NXPH4, OR7E156P, PFAS, PISD, POU5F1B, PPP1R26, PPRC1, PRF1, PRKG2, QDPR, RGS17, RIN2, RLIG1, RPUSD2, SAMHD1, SCARA3, SLC2A6, SLC9A1, SLC9A7,
SNAI2, SNAPC4, SPRY1, STARD5, STK16, TAF15, TAF1A, TBXT, TKFC, TMEM176A, TNS4, TRIM5, TTC27, UBAC1, UPK1A, VASH2, ZC3H12A, ZFP36, ZNF23, ZNF324, ZNF668, ZSWIM1
